Organism: Homo sapiens
Source: Enrichr library Sciplex Drug Perturbation Signatures 2025
Set type: genes differentially expressed after treatment with a drug or compound
Resource: https://jaspar.elixir.no/

Up-regulated or higher (500):
AAK1, ABCC2, ABTB3, ACBD3, ACLY, ACTG1, ACTN1, ADAM10, ADAM15, ADAR, AFDN, AFTPH, AHNAK2, AKR1B1, AKR1B10, AKR1C1, AKR1C2, AKR1C3, ALCAM, ALDH1A1, ALDH3A1, ALDH3A2, ANAPC5, ANKRD11, ANKRD33B,
ANKS1A, ANXA1, ANXA5, AP1S3, API5, APMAP, ARHGEF9, ARMC1, ASCC1, ASPH, ASPM, ATAD2, ATE1, ATF6, ATF7IP2, ATP2A2, ATP5MC2, ATP8B1, ATRAID, AVEN, BBX, BLTP3A, BRCA1, BRD10, BUD23,
C1GALT1, C2CD2, CAMKMT, CAND1, CAPN2, CAPN7, CAPRIN1, CBX5, CCDC137, CCDC66, CCDC88A, CCDC92, CCND3, CD151, CDK12, CELSR1, CENPE, CENPP, CEP112, CEP128, CEP135, CEP295, CEP55, CHAF1A, CHKA,
CHMP2B, CHN1, CHST11, CHUK, CLASP1, CLDN1, CLDN2, CLIP2, CLSPN, CMIP, CNNM1, COP1, CORO1B, COX4I1, COX8A, CPEB2, CPLX2, CREM, CRIM1, CSNK1G3, CST3, CTNNA1, CTNNBL1, CUEDC1, CUL3,
CWC27, DBI, DCAF7, DCBLD2, DDX23, DDX3X, DENR, DEPDC5, DGKG, DHX29, DHX57, DIAPH1, DIAPH2, DIPK1A, DNAJB6, DNAJC11, DNMT1, DNPEP, DOCK10, DPY30, DST, DTNB, DUSP16, DYNC1H1, ECD,
EDN1, EFTUD2, EGFR, EIF3D, EIF4A1, EIF4G1, EIF5B, ENO1, EP300, EPDR1, ERCC6L2, ETV5, EXOC6, EXOC7, EXOG, EZH2, FAM120C, FAM168A, FAM193A, FANCA, FANCI, FAT1, FBXL17, FBXO11, FBXO17,
FBXW8, FER, FGD4, FLNB, FN1, FTL, FXN, GABRB3, GAPDH, GFOD1, GGCX, GIGYF2, GLI2, GNA11, GNPDA1, GOLGA3, GOLGA4, GPX2, GRAMD1B, GRB2, GSK3B, GSPT1, GTF2I, GULP1, H2AZ1,
HDAC4, HDGF, HDLBP, HEATR1, HEATR5A, HECTD1, HELZ, HIF1A, HIP1, HIPK2, HMGB1, HNRNPU, HNRNPUL1, HSP90AA1, HSPA4, HSPA8, HSPB1, ICMT, IDH1, IGF2BP1, ILF3, INO80E, INPP5K, IPO9, IQCB1,
IRF2BP2, ITGAV, ITGB5, ITPRID2, JAG1, JAK1, JARID2, KAT6A, KDELR1, KHDRBS1, KIF18A, KIF20B, KPNA6, KPNB1, KRCC1, KRT18, KRT19, KRT8, KRT81, KTN1, KYAT1, LAMC1, LARGE1, LARS2, LDLR,
LDLRAD3, LMNA, LONP2, LPP, LRIF1, LRP10, LRP11, LRRFIP1, LSG1, MACROD1, MACROD2, MAP2K1, MAP3K2, MAPKAPK5, MARK3, MCM4, MCM7, MDN1, MED29, MEGF9, MEIS2, METTL2A, MGST1, MICAL3, MIEN1,
MKI67, MORC4, MPG, MRPL19, MRRF, MRTFA, MSH6, MTCL1, MUSK, MYCBP2, MYDGF, MYEOV, MYO15B, MYO18A, MYO1D, MYO5C, MYOF, MZT2B, N4BP1, NAA15, NAA25, NAE1, NAP1L1, NCAPD2, NCAPG2,
NCOA3, NDC1, NDUFAF7, NFATC3, NHLRC2, NIPA1, NME1, NMRAL1, NMT1, NOVA1, NPEPPS, NPRL3, NRCAM, NRF1, NRG1, NTRK3, NUDC, NUMA1, NUMB, NUP62, OSBPL10, PABPC1, PAK4, PALS2, PARD3,
PAWR, PCLAF, PCLO, PCM1, PDCD7, PDE3A, PDIA6, PDXK, PDZD8, PEG10, PELI2, PERP, PFN1, PHF20, PHF21A, PHGDH, PIK3C3, PITPNB, PKM, PKN1, PLCE1, PLCH1, PLCL2, PLEC, PLEKHA5,
PLOD3, PLS3, POGK, POLK, POLR2L, POU2F1, PPCDC, PPFIBP1, PPP1R14B, PPP2R2C, PPP3CA, PPP4R1, PPP4R2, PPP6R2, PRKAR1A, PRKAR2A, PRKCA, PRPF38B, PRPF40A, PRRC2C, PSMB4, PSMD1, PSMD8, PTBP1, PTMS,
PUM1, PUM3, QKI, RAB33B, RAD18, RAD21, RAN, RANBP2, RAPH1, RARB, RBBP8, RBFOX3, RBL1, RBMS2, RERG, RNASE12, RNASE3, RNASEH1, RND3, RNF13, RNF216, RNPS1, ROCK1, ROCK2, RPL27,
RPL38, RPL5, RPRD1A, RPS2, RPS29, RPTOR, RSRC2, RTF1, RTN3, RTN4, RUNDC1, S100A10, S100A6, SAFB, SCAF11, SEC22A, SEC63, SEL1L, SENP1, SERPINA2, SERPINB1, SERPINE1, SESTD1, SETD2, SETD5,
SETX, SF3B2, SFPQ, SFXN1, SGMS1, SGSM2, SH3D19, SHKBP1, SIPA1L3, SKAP2, SLC1A5, SLC25A3, SLC44A1, SLC5A6, SLC71A2, SLC7A5, SLTM, SMAD3, SMARCA4, SNRPA, SOX9, SPATS2L, SPIDR, SQLE, SRPK2,
ST3GAL4, STARD13, STAT5B, STRBP, SUMO2, SUZ12, SYNJ2, SYT1, TACC1, TARS1, TBC1D22A, TBC1D5, TCF20, TEAD1, TET3, TGFB2, TIMCC, TMEM160, TMPO, TMTC2, TMX4, TNKS2, TNPO3, TNS2, TNS3,
TOB1, TPM4, TPX2, TRAF3, TRAPPC9, TRIO, TSPAN3, TSPAN4, TSPAN5, TTLL7, TXNL4A, TYW1B, UBAP1, UBASH3B, UBL4A, UBR2, UBR3, UGDH, UHRF1, UIMC1, ULK4, URB2, URI1, USO1, USP22,
VAMP2, VASP, VEZF1, WDHD1, WDR70, WNK1, WWC3, WWP1, XIAP, XPR1, XRCC2, XRCC5, YAF2, YARS1, YIPF4, YLPM1, YME1L1, ZBTB38, ZFR, ZNF280D, ZNF394, ZNF43, ZNF592, ZNF618, ZNF782

Down-regulated or lower (500):
ABCC3, ABL2, ACIN1, ACSL3, ACTR3, ACYP2, ADAM17, ADNP, AEBP2, AFF4, AFG2A, AGAP1, AGR2, AHI1, AKAP10, AKAP12, AKAP9, ALDH7A1, ANK3, ANKRD17, ANKRD27, ANXA2, AOPEP, AP2B1, APBB2,
APTX, ARF4, ARHGAP12, ARHGAP26, ARHGAP32, ARHGAP5, ARHGEF28, ARID1A, ARIH1, ARL15, ARMH3, ARPC2, ARSD, ASAP1, ASAP2, ASPSCR1, ATL2, ATRN, ATXN2, ATXN3, AVPI1, B4GALT5, BAIAP2L1, BCAS3, BICC1,
BICD1, BICRAL, BLTP3B, BMPR1B, BRAF, BRWD1, BRWD3, BTBD1, CA12, CACNA2D1, CACNG8, CADM2, CALU, CAMK1D, CAMK2D, CARHSP1, CASC3, CATSPERB, CCDC57, CCSER2, CD46, CDC42BPB, CDK13, CDK5RAP2, CDKL5,
CDS2, CEP170, CEP350, CEP85L, CHD9, CHORDC1, CLASP2, CLMN, CNNM2, CNOT2, CNTN1, CNTNAP3B, COA1, COBL, COMMD1, CP, CPLANE1, CRK, CRTC3, CSGALNACT1, CSNK1A1, CSTPP1, CTBP2, CTNNB1, CTSD,
CUX1, CYB5B, CYSTM1, DCAF5, DDAH1, DDOST, DDRGK1, DENND1A, DENND4C, DENND5A, DENND5B, DGKH, DHRS3, DIP2B, DIS3L2, DNAJC7, DNM1, DNM2, DOCK9, DPEP2, DSPP, DYM, ECHDC2, EFCAB14, EFNA5,
EGLN1, EIF1AX, EIF3A, EIF4G3, ELMO1, ELOC, ELOF1, EML4, ENAH, EPB41, EPN2, EPS8, ERC1, ERC2, ERN1, ETF1, ETFA, ETNK1, EVA1C, EVL, FAM107B, FAM114A1, FANCC, FBXL2, FGA,
FGB, FGD6, FGG, FLNA, FLVCR1, FNDC3A, FNDC3B, FOSL1, FUS, FZD6, G3BP1, GBE1, GCLM, GCN1, GMDS, GNS, GOLGB1, GPATCH8, GPCPD1, GPRC5A, GRAMD1A, GRIN2D, GTF2F2, HDAC8, HECTD4,
HERC1, HIPK3, HMGCS1, HOMER2, HSP90B1, HSPA9, IDI1, IGF1R, IGFBP3, IKBIP, IL6ST, INPP4B, INTS10, IPO7, IRS2, ITGA3, JMJD1C, JPT1, KATNIP, KCNT2, KDM2A, KDM3B, KDM4C, KDM5B, KDM6A,
KIAA0319, KIAA1671, KIF18B, KIF3A, KMT2C, KMT2E, LAMB1, LAPTM4B, LHFPL2, LIMCH1, LIMD1, LIMS1, LITAF, LLGL2, LPGAT1, LRMDA, LRRFIP2, LSM14A, LTBP1, LUC7L, MACF1, MAP3K14, MAP4, MAP7, MAPK1IP1L,
MBTPS2, MCM9, MECP2, MED13, MED13L, MEF2A, METTL15, MFHAS1, MGA, MINDY2, MINK1, MKLN1, MLXIP, MON2, MORF4L1, MRPL13, MSI2, MTUS1, MUC5AC, MUC5B, MVB12B, MYH9, MYO1E, N4BP2L2, NANS,
NCOA6, NCOA7, NCOR1, NDFIP1, NDUFAB1, NDUFS1, NEDD4, NFATC2IP, NFX1, NINL, NIPBL, NLN, NOS1AP, NR1D2, NR2C2, NRP1, NSD2, NSD3, NTN4, NUDCD3, NVL, OGA, PAPPA, PAPSS2, PARD6B,
PATJ, PBX1, PBX3, PCCA, PCDH9, PCDHB16, PCED1B, PCNX1, PCYOX1, PDCD4, PDE10A, PDE4B, PDE4D, PDE7B, PDE8A, PDIA4, PDIA5, PDS5A, PEX14, PGAP1, PHACTR4, PHB2, PHLPP1, PIK3C2A, PIKFYVE,
PITPNC1, PKN2, PLCB4, PLD3, PLEKHH2, PMEPA1, PMS1, PON2, PPARG, PRKACB, PRKCSH, PRKD2, PRKD3, PSD3, PSIP1, PSMB5, PSPH, PTBP2, PTER, PTP4A2, PTPN12, PTPN4, PTPRJ, PTPRK, PTPRM,
PTPRS, PUS7, R3HDM2, RAB10, RAB1A, RAB22A, RAB5A, RABEP1, RABGAP1L, RALGPS2, RAP1B, RBFOX2, RBM14-RBM4, RBM15, RBM39, RBPMS, REV1, RFC3, RHOA, RHOBTB1, RHPN2, RIN2, RIOK3, RNF115, RNF145,
RORA, RPL13A, RPL15, RPL18, RPL23, RPL8, RPLP0, RPLP1, RPRD2, RPS10, RPS11, RPS15, RPS16, RPS18, RPS19, RPS3, RPS6, RPS6KA3, RPSA, RRBP1, RREB1, RUVBL2, SAMD4A, SAMD8, SANBR,
SBF2, SCARB1, SCYL2, SDAD1, SEMA3A, SEPTIN6, SEPTIN7, SETDB1, SF3B1, SFTPA2, SGCE, SH3BP4, SHANK2, SHLD1, SHTN1, SIL1, SKIL, SLC12A2, SLC20A1, SLC22A23, SLC22A3, SLC23A1, SLC25A12, SLC25A21, SLC2A13,
SLC2A3, SLC30A9, SLC39A9, SLC45A4, SMAD5, SMARCA1, SMURF2, SNRNP200, SOS1, SP3, SPATS2, SPPL2A, SQSTM1, SREBF2, SRGAP1, SRSF11, SRSF4, SSH2, SSR1, STAG2, STK38, STX8, SUGP2, SULF2, SUMF1,
SUPT16H, SVIL, SYMPK, TACC2, TADA2A, TAOK1, TBC1D15, TBC1D8, TBX18, TCP11L1, TFCP2, TFDP2, THEM4, THSD4, TLK2, TMC5, TMEM164, TMEM44, TMEM87A, TMOD3, TMSB4X, TNPO1, TNRC18, TNRC6A, TP53,
TRIM37, TTC17, TTC28, TTC3, TXNRD1, UBE2D2, UBE2E1, UBE2G1, UBR5, UNC13A, UNK, USP15, USP3, USP34, USP48, USP8, UTRN, VCAN, VDAC3, VOPP1, VPS13B, VPS26C, VPS35, VPS54, WDR20,
WDR26, WDR43, WDR44, WRN, WSB1, WWOX, WWTR1, XBP1, XYLB, YAP1, YWHAE, YWHAQ, YWHAZ, ZBTB20, ZFAND3, ZFC3H1, ZFYVE28, ZMAT4, ZNF148, ZNF331, ZNF33A, ZNF496, ZNF638, ZNF780B, ZSWIM6

Gene list: A549 ALTRETAMINE 10NM 24H
